# Sohlh1 (DataSet_11_134)

Organism: Mus musculus
Source: KnockTF
Method: differential expression after knockdown or knockout of a transcription factor or cofactor; direction is not given

Most changed genes, in the source's order (500):
Gdf9, Taf7l, Zp3, S100a8, Oosp1, Stfa1, Dynlrb2, Padi6, Ccno, S100a9, Fbxw15, Hsd17b1, Cfd, E330034G19Rik, Slc4a1, Spmip6, Adipoq, Rsph1, Zp1, Npm2, Gm773, Bmp15, Rfpl4, Omt2a, Actg2,
Dnali1, Nlrp14, Ca3, Cyp17a1, Oas1d, Stfa2, Prr18, Inha, Capsl, Tktl1, Lrrc23, Mdh1b, Gbx2, Tpsab1, Chst8, Tsga8, Ovgp1, Cpa3, Oas1e, Tekt1, Cma1, Prg2, Dnajb13, Hbb-b2, Gng13,
Miox, Ctsg, Fbxw13, Myl4, Mos, Pnpla3, Fmr1nb, Cyp19a1, Ppil6, Camp, Tex16, Fndc7, Gypa, Sohlh1, Khdc1c, Myh11, Prtn3, Tex19.2, Rhox5, Nap1l5, Asb2, Mpo, Omt2b, Sct, Mmd2,
Spata22, Dmrtc2, 1700012B09Rik, Mcpt4, Slc45a3, Ly6a, Pramel52-ps, Tcl1, Cfap263, Tle6, Serpina1e, BC051019, Nme5, Lrrc51, Spag6, Acox2, Kcnrg, Gstm6, 6820408C15Rik, Mycbpap, Plau, Retnlg, Akap14, Ckb, Obox1,
Tppp3, Dppa3, 1700088E04Rik, Cbr2, Rhpn2, Dazl, Mlf1, Bcas1, Cyp2s1, Stag3, Ddx25, Hdc, Krt14, Hba-a1, Scd1, Serpinb12, Gcnt3, Pla2g4f, Stmn2, Lrrc34, Crygb, Mat1a, Magea2, Aldh3a1, Ngp,
Fbxw16, Uchl1, Nlrp5, Cpsf4l, Sftpd, Oas1c, Prss34, Defb19, Ubxn10, Slc18a2, Bcl2l10, Map3k6, Cdkn1c, Dpep3, Tph2, Asz1, Lgals7, Zmynd10, Iqcf5, Trim61, Mrgprb2, Apoa1, Krt12, Emb, Ly6k,
Ctse, Aldh1b1, Fxyd3, Zbed3, Sertad4b, Mylk, Dhh, Arg2, Lrrc46, 1700003E16Rik, Fhit, 1700024G13Rik, Greb1, Gm5, Fos, Cds1, Ube2q2l, Acta2, Xdh, Armc3, Id4, Capn6, Ephx2, Rhox3f, Cxcl14,
Liat1, Fxyd4, Kcne5, Tdrd9, Sox17, Nfe2, Obox5, Fbxw19, Fgl2, Cmtm8, Grb7, Prkar2b, Hsd3b1, Mest, Dmkn, Elof1, Tacstd2, Cidea, Hbb-b1, Cldn3, H19, Cbs, Slc14a1, Ccna1, Nlrp4a,
Myom3, Timp4, Serpina1d, Ctsc, Tex19.1, Tmem178, Pdlim3, Ttc29, Gsta4, Pacrg, Alox12e, Sp5, Tex101, Umodl1, Reep1, Lypd4, Gja1, Hmox1, Cirbp, Sfrp1, Xlr5a, Tmem100, Rspo2, Taf9b, Fbxo15,
Klhdc9, Pla2g4c, Has2, Syt16, Apobec1, Pdlim1, Rab3d, Pdzk1, Ccnb3, Spaca3, Kcnk1, Sdk1, Clxn, Trpc7, Nlrp9a, Aspm, Nr5a2, D1Pas1, Rhox3a, Rab25, Wfdc2, Tfrc, Snca, Mdfic, Mras,
2610028H24Rik, Nefm, Adamts16, Prr15, Piwil2, Smc1b, Morn3, Fancd2, Ephx1, Adra2a, Cd164l2, Fshr, Rhox9, Ctsh, Nlrp4g, Ear2, Dlk1, Gstt2, Efhc1, F13a1, Fam13a, Morn5, Cyp2f2, 4930550C14Rik, Cma2,
Lbp, Akr1c12, Diras2, Eif4e1b, Tspan2, Bcl6, Apoa4, Klf9, Vat1l, Mkx, Fbxo36, Tspan7, Kif9, Pou5f1, Itgbl1, Dbndd1, Ptn, Gja4, Wfdc15b, Plk1, Aqp4, Coxfa4l3, Dppa4, Shisa2, Plvap,
Aurka, Sec14l3, B9d1, Arrdc4, Aldoc, Inhba, Zcwpw1, Il17rb, H2-Aa, Mvp, Hddc2, Ifi47, Ntsr1, Abcb4, Lrrn1, Dcxr, Slc1a1, Mustn1, Tcfl5, Mtmr14, Htra1, Sycp1, Kctd1, Tmem45b, Drc2,
Lypd3, Cckbr, Ogn, Tomm22, Fcgr3, Snx10, Pak3, Crabp1, Igfbp2, Vim, Nlrp9c, Hey2, Dyrk3, Cyb561, Tmem204, Klhl23, Fgf8, Igf2bp3, Fkbp6, Tsnaxip1, Ptpn22, Inmt, Nrg4, Cib2, Prps2,
Tmem107, 9130230L23Rik, Rad9b, Smim48, Nphp4, Evx1, Camk2n2, Tspan8, Cspg5, Fbp2, Spsb1, Ppp1r14c, Vat1, Trp53bp2, Pik3r3, Klhl21, Arhgef16, Flrt2, Fpr2, Dusp14, Bbox1, Nudt6, Ms4a3, Stx1a, Cldn10,
Mns1, Prelp, Tcl1b3, Rpp25, Peg3, Psmb9, Ccl21a, Xlr4a, Grb14, Ddit4l, Rec8, Dnmt1, Enc1, Kcnmb1, Omd, Scara5, Myo5c, Kazald1, Cidec, Lbh, Bbs4, Pomt2, Dnaaf11, Ca1, Lgr5,
Chodl, Ano4, Nnmt, Thbd, Cfap90, Vpreb3, Nxf2, Bst2, Col6a2, Itih2, Pecr, Slc6a9, Srpra, Ass1, Igf2, Dusp7, Tm7sf3, Jam3, Ift172, Insl3, Slc25a37, Capn5, Galm, Slc15a2, Oog4,
Axl, Ttc39a, Nek5, Sall4, Folr1, 4930524B15Rik, Senp2, Anxa4, Rnpep, Ckmt1, Cdkl1, Nrip3, Chst7, Ren1, Med27, Synm, Klf5, Tmprss2, Lpar3, Rassf3, Actn1, Fgd6, Adamts1, Socs2, Gsto1,
Slc40a1, Gstp2, Zmynd12, Dnmt3l, Cdh1, Hoxd10, Unc13c, Tcl1b2, AW551984, Alg1, Lrrc36, Clcnka, Ell3, Ugt1a6b, Ca14, Esr2, Fhl2, Il18r1, Rerg, Ap2a2, C920006O11Rik, Cxcl9, Upp1, Igfbp6, Mphosph6,
Klf1, Rdm1, Crip2, Speer4a1, Mov10l1, Klf17, Ptger2, Nme3, Ddo, Spp1, Tex11, Abca14, Spsb4, Dpep1, Syce1, Lpl, Coro1a, Kcnk13, Slc39a4, Ykt6, Plekhg4, Btk, Pik3ip1, Or10u3, Nanos2
